Gene list: flucytosine-5289
Species: Homo sapiens
Database: Harmonizome dataset CMAP Signatures of Differentially Expressed Genes for Small Molecules
Set type: small molecule perturbation
Association: gene-small molecule associations by differential expression of gene following small molecule perturbation
Measurement: gene expression by microarray

Increased expression (99):
ADAM10 VIPR1 MTA1 HFE CIDEB CENPO HTR1F NFKBIL1 RBCK1 C22orf46P PIK3IP1 HROB SLC16A10 ITGB5 ZNF442 TTLL3 NPIPB15 CCDC9 MICAL3 PTPN21 PDGFA PPP1R12B FAM149B1 ASB1 FADS3
SLC23A2 ALDH4A1 CEP68 CPTP COMMD4 TRIM25 TSC22D2 HDLBP CYLD RPL10 GPRC5B MAFF FKBP1B FOXO1 PDE4DIP S100A9 ODAD2 ITGA3 MXD3 LPIN1 F3 TMEM53 FEM1B SGSM3 KANSL1L
ZMYND8 B4GALNT1 CAMK2G ZER1 TNFAIP3 FCHO1 BMP8B KLHL20 SLC1A7 EGFR PDLIM5 NTF3 PMS2P3 PBXIP1 NDRG4 C14orf93 ITSN1 CD82 LILRB3 LTK AFG2B RER1 ELAPOR1 CUL9 BMAL2
RBBP9 FKBP8 ZFP36L2 MCAM VPS26C ALCAM FAAP100 KAT6B BTRC HLA-G ELP1 WDR1 SLC25A23 EGR1 RYR2 NUDT18 LONP2 S100A4 TM6SF1 DNAH17 ATRX ADM ALS2CL ZNF37BP

Decreased expression (96):
- AAR2 (AAR2 splicing factor)
- ACTR8 (actin related protein 8)
- ACYP2 (acylphosphatase 2)
- ADAM15 (ADAM metallopeptidase domain 15)
- ADCY6 (adenylate cyclase 6)
- AEN (apoptosis enhancing nuclease)
- ANKS1A (ankyrin repeat and sterile alpha motif domain containing 1A)
- AP1S1 (adaptor related protein complex 1 subunit sigma 1)
- ARL4A (ARF like GTPase 4A)
- B3GNT2 (UDP-GlcNAc:betaGal beta-1,3-N-acetylglucosaminyltransferase 2)
- BCORL1 (BCL6 corepressor like 1)
- BEX4 (brain expressed X-linked 4)
- C6orf47 (chromosome 6 open reading frame 47)
- CBX7 (chromobox 7)
- CEBPZ (CCAAT enhancer binding protein zeta)
- CNPY3 (canopy FGF signaling regulator 3)
- CORO2A (coronin 2A)
- CTDSP1 (CTD small phosphatase 1)
- DHCR24 (24-dehydrocholesterol reductase)
- DNAJC12 (DnaJ heat shock protein family (Hsp40) member C12)
- DNAJC3 (DnaJ heat shock protein family (Hsp40) member C3)
- EGR3 (early growth response 3)
- ERCC5 (ERCC excision repair 5, endonuclease)
- FCHSD2 (FCH and double SH3 domains 2)
- GAR1 (GAR1 ribonucleoprotein)
- GLB1L2 (galactosidase beta 1 like 2)
- GLI3 (GLI family zinc finger 3)
- GMCL1 (germ cell-less 1, spermatogenesis associated)
- GRAMD2B (GRAM domain containing 2B)
- GTF3C5 (general transcription factor IIIC subunit 5)
- GTPBP3 (GTP binding protein 3, mitochondrial)
- H1-3 (H1.3 linker histone, cluster member)
- HIRA (histone cell cycle regulator)
- IGFLR1 (IGF like family receptor 1)
- IRF6 (interferon regulatory factor 6)
- KCNK15 (potassium two pore domain channel subfamily K member 15)
- KIF18B (kinesin family member 18B)
- LAMB2 (laminin subunit beta 2)
- LMNB1 (lamin B1)
- LOC100287590
- LOC730101 (uncharacterized LOC730101)
- LRRC42 (leucine rich repeat containing 42)
- MATCAP2 (microtubule associated tyrosine carboxypeptidase 2)
- MED15 (mediator complex subunit 15)
- METTL25B (methyltransferase like 25B)
- METTL2B (methyltransferase 2B, tRNA N3-cytidine)
- MGA (MAX dimerization protein MGA)
- MINPP1 (multiple inositol-polyphosphate phosphatase 1)
- MITF (melanocyte inducing transcription factor)
- MKNK2 (MAPK interacting serine/threonine kinase 2)
- MPI (mannose phosphate isomerase)
- MSX1 (msh homeobox 1)
- MTCL1 (microtubule crosslinking factor 1)
- MYL12A (myosin light chain 12A)
- NDRG1 (N-myc downstream regulated 1)
- NMU (neuromedin U)
- NOTCH1 (notch receptor 1)
- NPM3 (nucleophosmin/nucleoplasmin 3)
- NSD1 (nuclear receptor binding SET domain protein 1)
- OGDH (oxoglutarate dehydrogenase)
- PARPBP (PARP1 binding protein)
- PCOLCE2 (procollagen C-endopeptidase enhancer 2)
- PCYT2 (phosphate cytidylyltransferase 2, ethanolamine)
- PHC2 (polyhomeotic homolog 2)
- PPAN (peter pan homolog)
- PPP1R13L (protein phosphatase 1 regulatory subunit 13 like)
- PPP3R1 (protein phosphatase 3 regulatory subunit B, alpha)
- PRICKLE3 (prickle planar cell polarity protein 3)
- PROS1 (protein S)
- PSKH1 (protein serine kinase H1)
- PTOV1 (PTOV1 extended AT-hook containing adaptor protein)
- RABL3 (RAB, member of RAS oncogene family like 3)
- RCBTB1 (RCC1 and BTB domain containing protein 1)
- RECQL4 (RecQ like helicase 4)
- RNF121 (ring finger protein 121)
- RPS14P3 (ribosomal protein S14 pseudogene 3)
- RWDD2A (RWD domain containing 2A)
- SCIN (scinderin)
- SGMS1 (sphingomyelin synthase 1)
- SNX16 (sorting nexin 16)
- STAG3 (STAG3 cohesin complex component)
- STK16 (serine/threonine kinase 16)
- TCERG1 (transcription elongation regulator 1)
- THNSL1 (threonine synthase like 1)
- TRMT13 (tRNA methyltransferase 13)
- UBXN8 (UBX domain protein 8)
- USP6NL (USP6 N-terminal like)
- VGF (VGF nerve growth factor inducible)
- VPS54 (VPS54 subunit of GARP complex)
- WBP2 (WW domain binding protein 2)
- WWC2 (WW and C2 domain containing 2)
- ZBTB10 (zinc finger and BTB domain containing 10)
- ZBTB3 (zinc finger and BTB domain containing 3)
- ZNF276 (zinc finger protein 276)
- ZNF573 (zinc finger protein 573)
- ZNF7 (zinc finger protein 7)
